Organism: Homo sapiens
Source: Enrichr library LINCS L1000 Chem Pert
Set type: genes differentially expressed after treatment with a drug or compound
Resource: https://clue.io/

Up-regulated or higher (56):
- HNRNPAB (heterogeneous nuclear ribonucleoprotein A/B)
- HAVCR1 (hepatitis A virus cellular receptor 1)
- RELB (RELB proto-oncogene, NF-kB subunit)
- PRPF18 (pre-mRNA processing factor 18)
- KLHL27 (kelch like family member 27)
- GZMK (granzyme K)
- BRD3OS (BRD3 opposite strand)
- AHR (aryl hydrocarbon receptor)
- IFT122 (intraflagellar transport 122)
- ACAA2 (acetyl-CoA acyltransferase 2)
- PSPH (phosphoserine phosphatase)
- RNPS1 (RNA binding protein with serine rich domain 1)
- SEC23A (SEC23 homolog A, COPII component)
- CALM3 (calmodulin 3)
- APOE (apolipoprotein E)
- CCND1 (cyclin D1)
- FAM234B (family with sequence similarity 234 member B)
- PPIA (peptidylprolyl isomerase A)
- SYTL2 (synaptotagmin like 2)
- AKR1B1 (aldo-keto reductase family 1 member B)
- SHC1 (SHC adaptor protein 1)
- BAHCC1 (BAH domain and coiled-coil containing 1)
- RTN3 (reticulon 3)
- ABR (ABR activator of RhoGEF and GTPase)
- MX2 (MX dynamin like GTPase 2)
- PLA2G2E (phospholipase A2 group IIE)
- DYRK2 (dual specificity tyrosine phosphorylation regulated kinase 2)
- PMAIP1 (phorbol-12-myristate-13-acetate-induced protein 1)
- NR0B2 (nuclear receptor subfamily 0 group B member 2)
- AMDHD2 (amidohydrolase domain containing 2)
- CCDC30 (coiled-coil domain containing 30)
- IPPK (inositol-pentakisphosphate 2-kinase)
- ACBD3 (acyl-CoA binding domain containing 3)
- TDRD3 (tudor domain containing 3)
- IL16 (interleukin 16)
- NUDT2 (nudix hydrolase 2)
- THAP1 (THAP domain containing 1)
- CYLD (CYLD lysine 63 deubiquitinase)
- CAPN10 (calpain 10)
- AVIL (advillin)
- MIF (macrophage migration inhibitory factor)
- KCNA4 (potassium voltage-gated channel subfamily A member 4)
- DTNA (dystrobrevin alpha)
- CAMP (cathelicidin antimicrobial peptide)
- TALDO1 (transaldolase 1)
- CYP4A11 (cytochrome P450 family 4 subfamily A member 11)
- IQCC (IQ motif containing C)
- ALPK1 (alpha kinase 1)
- DKK3 (dickkopf Wnt signaling pathway inhibitor 3)
- TANC2 (tetratricopeptide repeat, ankyrin repeat and coiled-coil containing 2)
- NR0B1 (nuclear receptor subfamily 0 group B member 1)
- PPP1R7 (protein phosphatase 1 regulatory subunit 7)
- ALG12 (ALG12 alpha-1,6-mannosyltransferase)
- GYPA (glycophorin A (MNS blood group))
- ZNF10 (zinc finger protein 10)
- ARHGEF17 (Rho guanine nucleotide exchange factor 17)

Down-regulated or lower (28):
ADD3, ADH5, ADRB3, ANKRA2, AOAH, ARID1A, ARTN, ATF7IP, CD69, CD84, COL11A2, CXCL13, DBT, DGUOK, DHRS12, EYA2, FPGS, GHR, GRN, IFNA2, KANSL1L, L1CAM, MELK, NOSIP, RASA1,
RETREG2, RPN1, ST3GAL5

Gene set: CPC006 A375 24H-pp-30-11.1
